# LJP007 HCC515 24H-tivozanib-3.33

Organism: Homo sapiens
Source: Enrichr library LINCS L1000 Chem Pert
Set type: genes differentially expressed after treatment with a drug or compound
Resource: https://clue.io/

Up-regulated or higher (49):
FOSB CXCL2 KLF4 SERPINB4 NFE2L3 EGFR RIN2 TBL1XR1 SOX9 MMP12 RGS2 CD44 STEAP1 DDX10 KRT6A FGFR2 CCND2 FOS GZMB JUN MICALL1 APOBEC3A PMM2 ITPR1 GALNT3
EPHB2 KYNU TFF3 ZBTB20 SERPINB3 EGLN3 ACKR3 CEACAM6 EIF4A1 CDC42 VEGFA GLIPR1 PIGB PHLDA1 PAN2 GBP1 TGFBI MME PRUNE2 DUSP6 CCNL1 SLC6A8 EREG FZD5

Down-regulated or lower (53):
A2M, ACTA2, ADH1B, BEX1, CAPN1, CCL2, COL1A2, COL3A1, COLEC12, CPA3, CRELD2, CYBRD1, DAG1, DCN, DKK1, DLC1, DMD, DMTF1, FAM30A, FBLN1, FBLN2, FBLN5, FCGBP, FST, GNAS,
GPX4, HK1, IFITM2, IFITM3, IL1R2, KPNB1, LAMA2, MAP1LC3B, MAP4K4, MFAP5, MUC1, MXRA5, OLFML3, PTX3, QPRT, SELENOP, SERPINF1, SFRP1, SLPI, SPARC, TAGLN2, TCTN1, TENT5A, TFPI, THBS2,
TIMP3, VAT1, VGLL1
